Gene list: 9hr diclofenac
Species: Rattus norvegicus
Database: Enrichr library TG GATES 2020
Set type: genes differentially expressed in rat or human cells and tissues after a compound
Resource: https://toxico.nibiohn.go.jp/english/

Genes (436):
Nfib, Irf9, Eri2, Dusp6, Tmem268, Dyrk2, Mgam, Nop58, Resf1, Slc67a2, Ankrd46, Procr, Klf6, Pmvk, Pcbp4, Nudt4, Rnf144a, Mpeg1, Tef, Retreg1, Col12a1, Jarid2, P2ry1, Tent5a, Rab40b,
Ppan, Amotl2, Elovl6, Ninj2, Znrf2, Il1rn, LOC102546784, Cbll1, Mgll, Pnpla3, Adh7, Cisd2, Foxa3, Rdx, Tnrc6b, Trmt6, Afg2a, Atxn2, Slc2a5, Gucy1b2, Osbpl11, Rbm47, Irf1, Acbd4, Cidec,
Mtmr7, Prkaca, Lurap1l, Nmnat3, Lamc2, Col1a2, Slc29a1, Tmem218, Slc41a1, Ccnd1, Inhba, Atosa, Cebpz, Mrnip, Tppp, Hectd2, Chic1, Mphosph10, Rcbtb2, Hyal3, Gprc5c, Cxcl1, Ddx19b, C5h1orf210, Cnpl,
Chka, Dhcr7, Akr1c3, Pkib, Sync, Pvr, Mcl1, Ube2g2, Zfp426, Aqp11, Yeats4, Gpatch4, Lats1, Ttpal, Rell1, Nfkbib, Mak16, Akap7, LOC102550246, Rgs16, Ncdn, Uspl1, Ifrd1, Gpd2, Gadd45a,
Fam111a, Ifnar2, Urb1, Micu2, Pak1ip1, Cipc, Cyp4v3, Prss32, Sesn1, Kif16b, Riox1, Fam241b, Zfand2a, Rhbdd1, Smarca2, Bet1l, Alpl, Zfp874b, Fbxo33, Eif1a, Slc7a1, Arrdc3, Cebpd, Ddx21, Arfip2, Por,
Ddx18, Dglucy, Olr59, Gpr137b, Jmjd6, Samd4b, Kank1, Rbm39, LOC100912606, Tmcc3, Meox2, S100a8, Lrrc20, Ubr7, Slc25a32, Prkar2a, Stbd1, C8h15orf61, Tmem140, Hmox1, Zfhx3, Prdm4, Dhrs3, Tom1l2, Taf1,
TRIM34B, Nip7, Igfbp1, Junb, Shf, Thoc5, Poll, Me1, Fam13a, Snx10, Rtp3, Rnf217, Tat, LOC100912041, Brix1, Lcmt2, Ets2, Abcd3, Adipor2, Ildr2, Cyp2f4, Akr1b7, Maf1, Pdcd4, Hspa14,
Acvr1, Fbn1, Hjv, Wasl, Cotl1, Rassf1, Syne2, Bfar, Pla2g12a, Trim2, Odc1, Asap2, Bcat2, Lypd8l1, C2cd2, ZNF35, Exoc5, Paqr7, Golm1, Fga, Dtx4, Zfp654, LOC100912167, Btg2, Khnyn,
Cobl, Zfp84, Galt, Me3, Slc23a2, Ier5, Ppil4, ZNF25, Extl1, Myorg, Grhl1, Nampt, Anks4b, Wdr43, Slc13a4, Nfkb2, Bmf, Mmp15, Slc30a7, Fam43a, Tbl1x, Arid5a, Prkag2, Fam117b, ZNF436,
Trim3, Agxt2, Sox4, Myd88, Dpp4, Ccng2, Eif2ak2, Trim47, RT1-CE16, Hexim1, Taf4b, Ptprf, Ldaf1, Bcl3, Ptprj, Arhgef19, Tubb6, Spg21, Sulf2, Rif1, LOC100910237, Atf4, Bcl6b, Ptpn2, Tifa,
Bbox1, Irak1bp1, Slc38a2, Tmem39a, LOC102554630, Polr3d, Agpat2, Tgm1, Cirbp, Ifit3, Pirb, Gtpbp4, Reep6, S100a9, Gnl3, Rrp12, Plscr1, Hes6, Bcar3, Lrp5, Nfkbiz, Shq1, Slc25a25, Rnf138, Plrg1,
Arhgap42, Rad17, Adamts7, Tshz1, Mrpl47, Trim26, Tnfrsf12a, Tsc22d1, Col13a1, Pus3, Gas5, Slc1a4, Cep15, Nutf2, Ctdspl2, Mt2, Scly, Fzr1, Med7, Fn3k, Znrf1, Alg2, Kank2, Zfyve26, Coq10a,
Cpne8, Lbp, Prdm10, Ptpn1, Tbc1d8, Riok2, Cldn10, Cd59b, Acss2, Steap3, Cebpb, Stx2, Jcad, Cbx2, Snx14, Utp3, Usp36, Stxbp6, Sigmar1, Prpf4b, Fsd1l, Ncbp3, Mpdz, Pprc1, Ddx5,
Ndufaf4, Sgms1, Cdc73, Rfx7, Acly, Phlda3, Cav2, Ubash3b, Polr2d, Rreb1, Rrs1, Srsf6, Ier3, Smoc1, Gpr146, Rpia, Slc7a7, Sgk1, Socs3, Ccdc85c, RT1-Ba, Anapc2, Zbtb1, Ercc8, Parp4,
Pyroxd2, Sbno2, Alkbh2, Relb, Ethe1, Iqsec1, Plaat3, Shank2, Arhgap6, Nr1h4, Txlng, Fam204a, Depdc7, Podxl2, Plin3, Adgrv1, Irf6, G3bp2, Plin2, Alkbh1, Phldb2, Fcnb, Smim1, Coq10b, Arhgap24,
Aldh5a1, Tbc1d15, Stat3, Enc1, Rhob, Rnf6, Id4, Nherf1, Fam149a, Trim14, Polr1f, Cyp2a1, Rabep1, Krr1, Fndc4, Snx21, Aebp2, Zfp292, Cxcl12, Baz1a, Cgn, Ppp1r14a, Dnmbp, Tnfrsf21, Rnd1,
Sema4g, Wdr75, Igfals, Cant1, Cth, Mta3, Ppfibp2, Rassf8, Col1a1, Tmco6, Cd99l2, Trmt61a, Lims2, Tbc1d31, Zbtb20, Atxn7l1, Tcf7l2, Avpr1a, LOC102550606, Wars1, Cdk19, LOC134484068, Trmt10c, Zfp395, Acer2,
L3hypdh, Adh4, Iyd, Pank3, Fasn, Mbnl3, Adgra3, Rsbn1, Pnkd, Tmem263
